Experiment: NFE2L2 KO MOUSE GSE8969 CREEDSID GENE 2190 UP
Species: Mus musculus (genes given as human orthologs)
Database: ChEA3 benchmark signatures
Content: genes that go up after a single transcription factor is knocked out, knocked down or overexpressed (GEO study)

Genes (248):
AACS, AADAT, ABCC2, ABCC3, ABCG2, ABHD3, ACBD5, ACOX1, ACOX2, ACSM1, ACSM5, ADH4, ADI1, ADIPOR2, AGMO, AGPAT2, AKR1A1, ALAS2, ALB, ALDH1A1, ALDH2, ALDH6A1, AMD1, AMFR, AOX1,
AP3S1, APOA4, APOA5, AQP8, ARG1, ARL6IP1, ARRDC3, ASGR1, BCAP31, BLVRB, BNIP3, C4BPA, C8A, C8G, CALM1, CALR, CANX, CAT, CCT6A, CD81, CDC34, CDO1, CEBPB, CERS2, CFH,
CHP1, CLPTM1L, CNIH1, COMT, COPE, CREG1, CRELD1, CRELD2, CRP, CSAD, CYB5A, CYB5B, CYB5R3, CYP27A1, CYP7B1, CYP8B1, DDC, DERL2, DIO1, DNAJB11, DNAJB9, DNAJC3, DSTN, DUSP1, DUSP6,
ECHS1, EDEM1, EEF1A1, EIF1, EIF4A1, EIF4A2, ELOVL3, ELOVL6, ENTPD5, EPHX1, ERO1B, ERRFI1, F13B, F2R, FABP5, FASN, FDX1, FETUB, FTH1, G0S2, G6PC1, GAMT, GBE1, GCHFR, GCLC,
GCLM, GDI2, GHR, GJB2, GLO1, GLRX5, GLUL, GLYAT, GPX4, GRINA, GSTA1, GSTA2, GSTA3, GSTA4, GSTM1, GSTM2, GSTM3, GSTM4, GSTP1, HAO1, HEBP1, HERPUD1, HEXA, HIGD1C, HMBS,
HSD17B2, HSP90B1, HSPA5, HSPA8, HTATIP2, HYOU1, ID3, IDH1, IDI1, IFITM3, INSIG1, ISCU, ITM2B, IVD, KDELR2, KHK, KRT18, KRT8, KYAT3, LACTB2, LAMP1, LDHD, LRG1, LRRC58, MAGT1,
MANF, MCFD2, ME1, METTL9, MGST1, MPC1, MRFAP1, MSMO1, MSRA, MST1, MTTP, NDFIP1, NFE2L2, NIPSNAP3B, NME2, NUDT7, OAZ1, ORM1, OSGIN1, OTC, P4HB, PARK7, PDIA4, PERP, PEX2,
PGRMC1, PIGR, PNPLA7, PPIB, PPP1R3C, PRDX1, PRDX6, PRODH, PRPSAP1, PSME1, PYGL, RAB1A, RARRES1, REEP6, RGN, RIDA, RPL3, RPL4, RPL7, RPLP0, RPLP1, RPN1, S100A10, SAA1, SAA2,
SAA4, SCP2, SDF2L1, SEC14L2, SEC24D, SELENBP1, SELENOK, SEPHS2, SERP1, SERPINA12, SKP1, SLC22A1, SLC22A7, SLC25A1, SLC25A47, SLC27A2, SLC2A2, SLC33A1, SLC35B1, SLC37A4, SLC40A1, SMIM14, SORD, SPCS2, SPCS3,
SPINT2, SSR3, SUCLG1, SYVN1, TALDO1, TCP1, TFPI2, THRSP, TKT, TLCD2, TMED2, TMEM50A, TRAM1, TSC22D1, TTC39C, TUBA4A, UBC, UGDH, UGT1A10, UGT3A2, UPB1, XDH, ZFP36
